Gene set: BRD-K46293468
Species: Homo sapiens
Database: Harmonizome dataset LINCS L1000 CMAP Chemical Perturbation Consensus Signatures
Set type: small molecule perturbation
Association: gene-small molecule associations by differential expression of gene following small molecule perturbation
Measurement: gene expression by L1000 assay

Increased expression (196):
GDF3, RBL1, ACTR8, CDC7, MAGEF1, PSRC1, KCND3, NHLRC2, XRCC2, C1RL, SH2D4A, SBSPON, ASIC1, DPPA4, NANOG, VEZT, MAP2K7, SUGP2, FAM135A, KIF18B, ITGA8, HTR2C, USP49, TMEM80, KNL1,
FAM66D, GRIA4, PBX1, TLL1, MID1, LATS1, FGF4, SMCHD1, CCDC85B, CFAP68, IFT140, NAA40, FGF20, SPTLC3, WDR82, PPP1R26, EMSY, SMC3, PODXL, HAS2, CYP2U1, ZNF248, PRR11, LRP5L, NME6,
PDSS2, TRPC3, VHL, ADGRL1, PLA2R1, ZMYM4, ZMYM3, NDUFAF7, CFAP43, C1orf216, PRORP, IGFBP7, KLHL29, AGBL3, ANP32A, OR1E1, KEAP1, POLD3, CDKN2AIP, PLSCR2, ZNF157, ZNF80, ZNF44, HNRNPR, PPP4R1,
KCNK3, ZNF587, RAG1, KCNH6, ZNF236, C3orf18, DRD1, ZIC4, TACR1, TMA16, ZNF287, HMGN4, AZF1, DYM, LDLRAD4, TUBGCP3, PDE4A, TBL1Y, TAS2R14, CCZ1B, SPDL1, POLR1B, ZBTB20, KRT7, TAS2R4,
METRN, TMEM63A, NR2F1, CPB1, BPNT1, CEP295, SLC14A1, CAMK1G, GEMIN4, NMBR, ZNF214, RRM1, CEP192, HOXA10, ZNF74, EXO5, MRPS14, MCM3, TLE2, SCRN3, YLPM1, NUCKS1, PFN2, AFDN-DT, NACC2,
ATP8B1, KCNJ10, RBM41, TPM4, NCAPD2, MUC1, IL12B, SMAD6, VPS13C, NCAPG2, SLCO1B3, DNMT3L, ZNF623, TARS2, EOGT, ZNF257, USP14, GABRR1, NPY5R, KISS1, KDM8, TCP10L, EOLA2-DT, SRRM2, SPATA31F2P,
PRR16, CDC14B, UNKL, HSD17B3, ZNF611, GSTCD, PPFIBP1, RHOBTB3, CDH8, RAB9BP1, KLHL22, UQCRB, LDHB, CPOX, ROR2, NEK1, PIWIL2, POTEKP, DDB2, DCHS2, KANK2, GLOD4, PSTPIP2, SYNC, CCDC102B,
PAX4, GRIK1, MRM2, ADAMTSL4, FEN1, SMG1, ZNF180, HNRNPD, ADCY10, TWF2, TRMT1L, ESR2, ICE2, GRM5, NELFB, TSBP1, ACOXL, DIP2A, NFIX, MYDGF, PCDH11X

Decreased expression (179):
TSC22D3, NFIL3, HERPUD1, OSER1, HYOU1, BACH1, GAS7, RIPK2, PPP1R15A, DUSP8, BTG1, SLC1A4, SPSB1, IRS2, SPACA9, DYRK3, KLHL21, ISG20, ZNF473, RGS2, TM4SF5, PDIA4, CRNN, KIAA0513, DBNDD1,
KLF6, SIK1, CHMP2A, VRK3, CLTB, IL22RA1, CEBPG, ACOT7, CHIC2, ATF3, DNAJB9, SLC19A2, CEBPB, HSPA6, HBEGF, SPTLC2, LGALS4, XBP1, PLK3, KLF4, CDK2AP2, MTMR14, DDIT4, IRF8, KLK13,
ITGB3, FEM1C, MREG, USPL1, BAG3, SERF2, MAFB, BST1, CLC, LRIF1, DNAJC6, LDLR, HMGCS1, RGCC, NOS1AP, SLC38A1, ITGB5, GSN, HBP1, ARF1, PPIB, MTSS1, UCHL1, AP1S2, KLF3,
NEDD9, HMGCR, CSF2, RNF103, SPRR2B, CRCT1, LY9, NR1I2, COL17A1, CD55, MYO1A, NEFM, MAFF, ACVR1B, CYP51A1, SLC3A2, LIN37, NDUFA3, BHLHE40, NCF1C, MUC2, HSP90B2P, ERP44, STX1A, RER1,
IDI1, AACS, PREP, TOP6BL, PNP, TRIB1, CBR1, SLURP1, TLE3, SYN1, MAP1LC3B, ARID5B, SLC18A2, HPSE, CCT5, TAC3, MYOM2, HSPH1, GLI3, BCL10, LSS, EMP1, GUK1, SLIT1, CGGBP1,
CYP19A1, BRPF1, OCRL, MIR22HG, ABLIM1, HTATIP2, TNFAIP3, MCL1, MDH2, FICD, C2CD2L, ADAP1, ING1, OSBPL2, RMND5A, EIF1B, AREG, EPS8L3, DLK1, NR4A3, SPTBN2, SIGLEC5, ANXA13, SQLE, RNF130,
RHCG, ZNF365, MARK2, SLC9D1, BCL11A, MEF2A, ELMO1, FMR1, TMEM140, NMB, COX6B1, LTA4H, DHCR7, COPS8, UAP1, PELI1, ARK2N, LY96, PRSS3, NT5DC2, CTNNBIP1, MAL, STK25, MAPRE2, SLC15A3,
MANF, PNRC1, TSPAN7, FOXO1
